# LJP005 MCF7 24H-NVP-AUY922-10

Organism: Homo sapiens
Source: Enrichr library LINCS L1000 Chem Pert
Set type: genes differentially expressed after treatment with a drug or compound
Resource: https://clue.io/

Up-regulated or higher (114):
- ABCC5 (ATP binding cassette subfamily C member 5)
- ABHD4 (abhydrolase domain containing 4, N-acyl phospholipase B)
- ADAM10 (ADAM metallopeptidase domain 10)
- ADI1 (acireductone dioxygenase 1)
- AFF1 (ALF transcription elongation factor 1)
- AKR1C1 (aldo-keto reductase family 1 member C1)
- AMACR (alpha-methylacyl-CoA racemase)
- BAZ2B (bromodomain adjacent to zinc finger domain 2B)
- BBX (BBX high mobility group box domain containing)
- BNIP3L (BCL2 interacting protein 3 like)
- BRD8 (bromodomain containing 8)
- BTG1 (BTG anti-proliferation factor 1)
- CCDC28A (coiled-coil domain containing 28A)
- CCNG1 (cyclin G1)
- CCNG2 (cyclin G2)
- CCNI (cyclin I)
- CD44 (CD44 molecule (IN blood group))
- CD46 (CD46 molecule)
- CD99 (CD99 molecule (Xg blood group))
- CDH3 (cadherin 3)
- CDK19 (cyclin dependent kinase 19)
- COBL (cordon-bleu WH2 repeat protein)
- COLEC12 (collectin subfamily member 12)
- CRYZ (crystallin zeta)
- CTDSP2 (CTD small phosphatase 2)
- DAZAP2 (DAZ associated protein 2)
- DDIT4 (DNA damage inducible transcript 4)
- DEFB1 (defensin beta 1)
- DNAJB6 (DnaJ heat shock protein family (Hsp40) member B6)
- EFCAB14 (EF-hand calcium binding domain 14)
- EPCAM (epithelial cell adhesion molecule)
- ERBB2 (erb-b2 receptor tyrosine kinase 2)
- FAM13A (family with sequence similarity 13 member A)
- FOXO4 (forkhead box O4)
- FXR1 (FMR1 autosomal homolog 1)
- GABARAPL1 (GABA type A receptor associated protein like 1)
- GATA2 (GATA binding protein 2)
- GLRX (glutaredoxin)
- GLS (glutaminase)
- GOLGB1 (golgin B1)
- GPNMB (glycoprotein nmb)
- GPX3 (glutathione peroxidase 3)
- HBP1 (HMG-box transcription factor 1)
- HLA-E (major histocompatibility complex, class I, E)
- HMGCR (3-hydroxy-3-methylglutaryl-CoA reductase)
- HMGCS1 (3-hydroxy-3-methylglutaryl-CoA synthase 1)
- HMGN3 (high mobility group nucleosomal binding domain 3)
- HOOK2 (hook microtubule tethering protein 2)
- HOXA5 (homeobox A5)
- HSBP1 (heat shock factor binding protein 1)
- HSD17B11 (hydroxysteroid 17-beta dehydrogenase 11)
- HSP90B1 (heat shock protein 90 beta family member 1)
- IGFBP3 (insulin like growth factor binding protein 3)
- KDM3A (lysine demethylase 3A)
- KDM5B (lysine demethylase 5B)
- KLHL24 (kelch like family member 24)
- LIMCH1 (LIM and calponin homology domains 1)
- LOC100272216
- LPGAT1 (lysophosphatidylglycerol acyltransferase 1)
- LZTFL1 (leucine zipper transcription factor like 1)
- MAL (mal, T cell differentiation protein (MAL blood group))
- MAOA (monoamine oxidase A)
- MARCHF8 (membrane associated ring-CH-type finger 8)
- ME1 (malic enzyme 1)
- MKRN1 (makorin ring finger protein 1)
- MSMO1 (methylsterol monooxygenase 1)
- MYO6 (myosin VI)
- NBR1 (NBR1 autophagy cargo receptor)
- NDRG1 (N-myc downstream regulated 1)
- NEDD4L (NEDD4 like E3 ubiquitin protein ligase)
- NPTX2 (neuronal pentraxin 2)
- NUCB2 (nucleobindin 2)
- NUDT9 (nudix hydrolase 9)
- P4HA1 (prolyl 4-hydroxylase subunit alpha 1)
- P4HA2 (prolyl 4-hydroxylase subunit alpha 2)
- PEG10 (paternally expressed 10)
- PIK3IP1 (phosphoinositide-3-kinase interacting protein 1)
- PIK3R3 (phosphoinositide-3-kinase regulatory subunit 3)
- PIR (pirin)
- PNRC1 (proline rich nuclear receptor coactivator 1)
- PRAME (PRAME nuclear receptor transcriptional regulator)
- QPRT (quinolinate phosphoribosyltransferase)
- RARRES1 (retinoic acid receptor responder 1)
- RNASE1 (ribonuclease A family member 1, pancreatic)
- ROBO1 (roundabout guidance receptor 1)
- SC5D (sterol-C5-desaturase)
- SCGB1A1 (secretoglobin family 1A member 1)
- SCNN1A (sodium channel epithelial 1 subunit alpha)
- SCPEP1 (serine carboxypeptidase 1)
- SDCBP (syndecan binding protein)
- SELENOP (selenoprotein P)
- SERPINH1 (serpin family H member 1)
- SFRP1 (secreted frizzled related protein 1)
- SGCE (sarcoglycan epsilon)
- SKAP2 (src kinase associated phosphoprotein 2)
- SLC5A3 (solute carrier family 5 member 3)
- SLIT2 (slit guidance ligand 2)
- SMIM7 (small integral membrane protein 7)
- SNHG32 (small nucleolar RNA host gene 32)
- SOX2 (SRY-box transcription factor 2)
- ST6GAL1 (ST6 beta-galactoside alpha-2,6-sialyltransferase 1)
- STC1 (stanniocalcin 1)
- SULT1A1 (sulfotransferase family 1A member 1)
- TAX1BP1 (Tax1 binding protein 1)
- THSD7A (thrombospondin type 1 domain containing 7A)
- TMT1A (thiol methyltransferase 1A)
- TNFSF10 (TNF superfamily member 10)
- TXNIP (thioredoxin interacting protein)
- UBXN7 (UBX domain protein 7)
- VGLL4 (vestigial like family member 4)
- VPS13C (vacuolar protein sorting 13 homolog C)
- WIPI1 (WD repeat domain, phosphoinositide interacting 1)
- YPEL5 (yippee like 5)
- ZMAT3 (zinc finger matrin-type 3)

Down-regulated or lower (119):
- ABLIM1 (actin binding LIM protein 1)
- CBFA2T3 (CBFA2/RUNX1 partner transcriptional co-repressor 3)
- ENC1 (ectodermal-neural cortex 1)
- INPP4B (inositol polyphosphate-4-phosphatase type II B)
- TIPIN (TIMELESS interacting protein)
- UCHL5 (ubiquitin C-terminal hydrolase L5)
- LSM7 (LSM7 homolog, U6 small nuclear RNA and mRNA degradation associated)
- NME1 (NME/NM23 nucleoside diphosphate kinase 1)
- DHFR (dihydrofolate reductase)
- SMAD1 (SMAD family member 1)
- DUSP2 (dual specificity phosphatase 2)
- TLCD3A (TLC domain containing 3A)
- CCND1 (cyclin D1)
- MRTO4 (MRT4 homolog, ribosome maturation factor)
- IPO4 (importin 4)
- F2RL1 (F2R like trypsin receptor 1)
- TIPARP (TCDD inducible poly(ADP-ribose) polymerase)
- TOR3A (torsin family 3 member A)
- MCM2 (minichromosome maintenance complex component 2)
- SLC2A5 (solute carrier family 2 member 5)
- MYC (MYC proto-oncogene, bHLH transcription factor)
- PHLDA1 (pleckstrin homology like domain family A member 1)
- PEA15 (proliferation and apoptosis adaptor protein 15)
- CXCL14 (C-X-C motif chemokine ligand 14)
- FEN1 (flap structure-specific endonuclease 1)
- F12 (coagulation factor XII)
- POLR1G (RNA polymerase I subunit G)
- HNRNPAB (heterogeneous nuclear ribonucleoprotein A/B)
- CA2 (carbonic anhydrase 2)
- PDSS1 (decaprenyl diphosphate synthase subunit 1)
- MCM10 (minichromosome maintenance 10 replication initiation factor)
- RAD51 (RAD51 recombinase)
- SRM (spermidine synthase)
- MRPL15 (mitochondrial ribosomal protein L15)
- PNP (purine nucleoside phosphorylase)
- NOLC1 (nucleolar and coiled-body phosphoprotein 1)
- MTHFD1 (methylenetetrahydrofolate dehydrogenase, cyclohydrolase and formyltetrahydrofolate synthetase 1)
- GALE (UDP-galactose-4-epimerase)
- KLF4 (KLF transcription factor 4)
- KANK1 (KN motif and ankyrin repeat domains 1)
- AGT (angiotensinogen)
- PRIM1 (DNA primase subunit 1)
- EREG (epiregulin)
- TFF1 (trefoil factor 1)
- ACTN1 (actinin alpha 1)
- MCM5 (minichromosome maintenance complex component 5)
- GINS2 (GINS complex subunit 2)
- ACSL5 (acyl-CoA synthetase long chain family member 5)
- TIAM1 (TIAM Rac1 associated GEF 1)
- MCM3 (minichromosome maintenance complex component 3)
- SPRED2 (sprouty related EVH1 domain containing 2)
- MELK (maternal embryonic leucine zipper kinase)
- CDC6 (cell division cycle 6)
- CCNE2 (cyclin E2)
- PDGFRA (platelet derived growth factor receptor alpha)
- FABP5 (fatty acid binding protein 5)
- KLF2 (KLF transcription factor 2)
- LOXL1 (lysyl oxidase like 1)
- EIF5A (eukaryotic translation initiation factor 5A)
- DDX21 (DExD-box helicase 21)
- EAF2 (ELL associated factor 2)
- TGFB1 (transforming growth factor beta 1)
- NXT1 (nuclear transport factor 2 like export factor 1)
- CDC25A (cell division cycle 25A)
- CSF2RB (colony stimulating factor 2 receptor subunit beta)
- MCL1 (MCL1 apoptosis regulator, BCL2 family member)
- RRS1 (regulator of ribosome synthesis 1)
- JPT1 (Jupiter microtubule associated homolog 1)
- RANBP1 (RAN binding protein 1)
- RUVBL1 (RuvB like AAA ATPase 1)
- MCM7 (minichromosome maintenance complex component 7)
- RFC2 (replication factor C subunit 2)
- CXCL13 (C-X-C motif chemokine ligand 13)
- GLRX2 (glutaredoxin 2)
- LGALS4 (galectin 4)
- NOP56 (NOP56 ribonucleoprotein)
- LAGE3 (L antigen family member 3)
- MYBL2 (MYB proto-oncogene like 2)
- CDCA4 (cell division cycle associated 4)
- TUBB2A (tubulin beta 2A class IIa)
- GJA1 (gap junction protein alpha 1)
- TIMM8B (translocase of inner mitochondrial membrane 8 homolog B)
- EGR1 (early growth response 1)
- NOTCH2 (notch receptor 2)
- BOP1 (BOP1 ribosomal biogenesis factor)
- NPM3 (nucleophosmin/nucleoplasmin 3)
- RBBP8 (RB binding protein 8, endonuclease)
- DESI1 (desumoylating isopeptidase 1)
- EZH2 (enhancer of zeste 2 polycomb repressive complex 2 subunit)
- NUP210 (nucleoporin 210)
- CENPU (centromere protein U)
- SOX9 (SRY-box transcription factor 9)
- DTL (denticleless E3 ubiquitin protein ligase adapter)
- HOPX (HOP homeobox)
- CCDC85B (coiled-coil domain containing 85B)
- PPA1 (inorganic pyrophosphatase 1)
- MICAL2 (microtubule associated monooxygenase, calponin and LIM domain containing 2)
- BRCA1 (BRCA1 DNA repair associated)
- STOML2 (stomatin like 2)
- PPIF (peptidylprolyl isomerase F)
- ATAD2 (ATPase family AAA domain containing 2)
- SLC37A4 (solute carrier family 37 member 4)
- SLC5A6 (solute carrier family 5 member 6)
- PAFAH1B3 (platelet activating factor acetylhydrolase 1b catalytic subunit 3)
- DSCC1 (DNA replication and sister chromatid cohesion 1)
- MCM4 (minichromosome maintenance complex component 4)
- CD38 (CD38 molecule)
- PHLDA2 (pleckstrin homology like domain family A member 2)
- GINS1 (GINS complex subunit 1)
- RRM2 (ribonucleotide reductase regulatory subunit M2)
- MCM6 (minichromosome maintenance complex component 6)
- FAH (fumarylacetoacetate hydrolase)
- HOMER2 (homer scaffold protein 2)
- GART (phosphoribosylglycinamide formyltransferase, phosphoribosylglycinamide synthetase, phosphoribosylaminoimidazole synthetase)
- PXMP2 (peroxisomal membrane protein 2)
- ASF1B (anti-silencing function 1B histone chaperone)
- EGR3 (early growth response 3)
- AREG (amphiregulin)
- PDE4B (phosphodiesterase 4B)
